Set: Prima-1-Met
Species: Homo sapiens
Database: Enrichr library LINCS L1000 Chem Pert Consensus Sigs
Set type: genes differentially expressed after treatment with a drug or compound
Resource: https://maayanlab.cloud/sigcom-lincs/#/Download

Up-regulated or higher (248):
TOP2A, SMC1A, GIMAP6, AKAP1, DLGAP5, UBAP2, FGFR3, KLHL9, CDH1, AKR1C1, HELLS, CDC20, DDHD2, CDK2, LBR, STEAP1, UBA1, DKK3, EPCAM, PDGFC, NAXD, PHKA2, KIF15, COQ8A, MYO5C,
TRIM14, LAPTM4B, FANCL, CD200, PFN2, ADD3, APOA2, PSMD11, ESRP2, AURKA, AHSG, CCNA2, MAPK1IP1L, JADE2, ESRP1, SEPHS1, SCML1, RASA1, MYO10, PMS1, FOCAD, PPP2R1B, NSMAF, PCNA, HNRNPH3,
CCNE2, CENPF, INTS6, TACC3, ORC6, KIF20A, MCM10, F3, SMC4, COL4A5, CTSV, RNF6, TSPAN7, KIF4A, C2CD5, DDX10, SMC2, UBE2C, FKBP3, TUBGCP3, PLK1, SMS, ADAMDEC1, FZD6, FAT1,
AKR1C2, MCM5, MCM6, NASP, MCM2, VRK2, DNAJA3, MOK, KNTC1, MECOM, CCND1, EZH2, ANPEP, ELK3, PLS3, OVOL2, NUDT1, TPX2, GINS1, DLC1, FAM111A, P2RY14, ASPM, APOBEC3B, SPINK1,
PAXIP1, FEN1, PRPF6, MELK, MCM4, DHX29, ENPP2, SHCBP1, DKK1, MUC16, INTS9, MYBL1, UBE2E3, LSM6, VSNL1, RAD54B, PRPS2, FANCI, JPT1, CEP55, SMARCA2, RIPK4, CCDC86, CNOT7, CDKN3,
ROCK2, HNRNPA2B1, ACSL5, GLG1, BRCA1, CDC25B, SNX13, CASP7, PIP5K1B, CAV1, PLCB1, NQO1, IARS2, DSP, PLEKHA5, NETO2, CHN1, HMGB1, HSPH1, RAD51AP1, F13A1, CCND2, UBE3C, APOH, NID1,
ZMYND8, THYN1, PARP2, CDCA8, CDCA3, HACD2, MPRIP, ALDH1A1, COL4A6, TNS3, NCBP1, DLG1, TFCP2, PSMD2, NAT1, NUP85, EREG, HMGN3, AFP, WNT5A, THY1, KAT6B, XPO1, CUL1, AKR1C3,
MALT1, FXYD3, CSE1L, APOB, GIMAP4, A2M, VPS35, RPS4Y1, PSMD10, LSM5, MSH2, CNOT1, CHMP4A, ZWINT, PCM1, COL15A1, HMGB3, GALNT11, ZNF638, CLEC11A, GTSE1, PBLD, SUPT20H, CDC45, RANBP1,
SLC39A4, VRK1, OIP5, AURKB, SMAD1, UPF3B, COA3, TBL1XR1, DTL, FOXM1, CBX1, SMCHD1, ID1, KIF14, KLK5, MRTFB, NCAPD3, GINS2, TRMT13, HSPA8, GZMA, MCM3, CHN2, STAP2, RMI1,
CXCL9, ERLIN1, CEACAM5, MTHFD1, CCNB2, INTS8, DUSP3, CD99, DKC1, SUCLA2, NEDD4, BTBD3, MAGEB2, RACGAP1, IDO1, LAMC1, SERPINA1, DHRS11, MRPL57, SF3B3, TATDN2, TCF12, PDS5A

Down-regulated or lower (245):
ACBD3 ACKR3 ADGRE5 AHSP AKAP12 ALDH2 ALOX5 ALOX5AP ANOS1 ANXA6 AP1S2 APH1A ARG1 ARL1 ARMCX1 ARMCX2 ASNS ASS1 BASP1 BCL3 BLVRB BMP7 BNIP3L BPGM C5AR1
CA12 CAMP CANX CAPG CBS CCDC6 CCN5 CCND3 CCNG1 CCNG2 CD55 CD9 CDA CDC42 CDK2AP2 CDK7 CDKN1A CDV3 CHI3L1 CHPT1 CLIC4 CLIP3 CLU CPVL CRABP1
CRABP2 CRIP1 CTBS CTSD CTSZ CTTN CXCL1 CXCL3 CXCL5 CXCL6 CXCL8 CYBA CYBB CYP51A1 DDIT4 DHCR7 DHRS2 DHRS3 DNAJB9 DNAJC4 DOK5 DYRK3 EEF1A2 EIF2AK3 EIF5A
EMP3 F12 FABP5 FABP7 FADS1 FADS3 FAM107A FBP1 FCGBP FCN1 FXYD6 GAL GAS1 GBP2 GFPT2 GLRX GOLPH3L GOLT1B GPX4 GSPT2 HBP1 HEBP2 HERPUD1 HMGCS1 HS1BP3
HSD17B6 HSPA13 HSPB8 IER3 IFI30 IFITM2 IFT20 IGFBP4 IL32 IL6ST INSIG1 ITGB2 JMJD6 JUNB KCNK1 KDELR1 KDELR3 KIF1A KLF9 KRT7 LAMP5 LAPTM5 LCN2 LEPR LGALS1
LHPP LMO3 LSP1 LTB LTF LXN LY86 MAN2B1 MAOB MAP7 MAPT MCL1 MCUB MFAP2 MGP MICB MMP7 MSMO1 MUC2 NAMPT NEBL NEU1 NFKBIA NINJ1 NPAS2
NPC1 NPTX2 NUPR1 P2RX4 PDZK1IP1 PGGHG PHLDA2 PIP PLA2G2A PLBD1 PLIN2 PMAIP1 PNMA2 PNMA8A PON3 PRDX2 PRKACA PRUNE2 PSAP PTGER4 PTGIS PTP4A2 PTX3 R3HDM4 RABAC1
RBM34 RBP1 RELB RGS10 RGS2 RHOF RNASET2 RPL36 RPS6KA2 RRAGD RTN2 S100A11 SC5D SCD SCD5 SCGB2A2 SCRG1 SERP1 SGCE SGK1 SLC12A2 SLC17A5 SLC1A1 SLC2A10 SLC38A1
SLC39A8 SLPI SOD2 SPSB1 SQLE SQSTM1 SRGN SRPRB STAC SYT1 TESC TFF1 TFPI TGFB1 TIMM9 TIMP4 TLE5 TMEM158 TMEM243 TMEM45A TNFAIP2 TNIP1 TNKS2 TNNT1 TOMM20
TPD52L1 TRAF1 TRAM1 TRAPPC6A TRPS1 TYROBP USP3 VAT1 VCAM1 WIPI1 WSB1 XBP1 YIF1A YIPF3 YPEL5 ZFP36 ZNF277 ZNF423 ZNHIT1 ZYX
